# Cell-essential genes in MOG-G-UVW

Organism: Homo sapiens
Source: BioGRID ORCS
Library: Human CRISPR Library v.1.1 (CRISPRn, knockout, Cas9)
Format: Pool, negative selection
Genes scored: 17995
Analysis: BAGEL
Hit criterion: Score.1 (Bayes Factor) > 0.0
Study: Behan FM (2019), PMID 30971826

Genes with a Scaled Bayesian Factor (BF) greater than 0 were identified as fitness genes (hits) for this cell line in this CRISPR screen. The modified BAGEL analysis computed gene-level BFs by the sgRNAs by averaging them instead of summing them. A 5% FDR threshold was used.

Hits (1612):
XAB2 WEE1 VPS25 UBL5 UBE2I UBA52 POLR1F THOC2 SNRPG SNRPF SNRPE SNRPD3 SNRPA1 SMU1 SF3B5 SF3B3 SF3B6 SEC61A1 SARS1 RPS28 RPS20 RPS19 RPS18 RPS15A RPS15
RPS12 RPL7 RPL6 RPL37A RPL35A RPL34 RPL32 RPL30 RPL3 RPL26 RPL23A RPL23 RPL21 RPL19 RPL18A RPL15 RPL11 RPL10A RPA3 RPA1 RGPD6 RAN QARS1 PSMB3 PSMA6
PSMA2 PRPF38A PRPF19 PPWD1 PPIAL4G POLR3B POLR2G POLR2A POLD1 PLK1 PKMYT1 PHB2 PCNA PAFAH1B1 NUTF2 NPIPA5 NDUFC2-KCTD14 NCBP2 NARS1 LSM5 LSM3 LSM2 KIF11 INTS9 IARS1
HMGCS1 H2BC7 H2BC3 HARS1 GTF2E1 GINS2 FAU EIF4E DTL DKC1 DHDDS CDK7 CDK1 CDC27 CDC16 BCL2L2-PABPN1 BANF1 AURKB ATP2A2 ANAPC1 ADAR EPRS1 NUP133 KAT8 H3C14
DARS1 H2BC15 RCC1 PRMT1 MED6 PRELID3B FARSB MCM2 NUDT21 ERH SNRPB2 PAK1IP1 SUPT16H CPSF3 CDK9 RPS21 VCP SNUPN NOP58 BIRC5 CLP1 SDAD1 RPL27A CCT8 NSF
MAGOH RPS3 LRR1 SPOUT1 SRSF2 GTPBP4 DDX47 COPB1 UPF2 SRP54 POLR3A RPL13 PSMA7 ATP6V0C SNRPD1 ABCE1 RPS7 PHB1 CHMP2A SRP19 VRK1 MARS1 RPL24 SRSF3 GTF2A2
BUB3 SBDS DAD1 USP39 NAA50 COPB2 CPSF2 TOP2A ISCU UBTF RRN3 RPS16 SF1 DBR1 IMP3 RPL31 WDR33 NUBP1 MED31 PSMA3 CCT3 RPS8 U2AF1 ESPL1 PSMG4
TRMT112 CCT6A USP18 NEDD8 MED11 SOD1 GGPS1 MCM7 PCID2 MAK16 TUBG1 LONP1 CDC7 RRM1 RPS14 ERCC3 SF3A3 CDC42 HNRNPL RPL8 RPL12 CCNK POLR2B SACM1L PUF60
COPS5 ENY2 RBM14 RPL5 EEF1A1 EIF3A FAM86B1 CIAO3 PRIM1 GSPT1 NCBP1 NUF2 MDN1 AARS1 NIFK ARIH1 RPS29 VARS1 BUD23 RPS11 CSE1L NAT10 SPC24 PSMA1 RBM39
GTF2E2 GINS1 SAR1A GNL3 EIF1AX CDC23 MED4 TOPBP1 EEF2 TRAPPC3 GINS4 EIF4A3 SS18L2 MAD2L1 PPAN CENPK ALG2 EIF2S3 KIF18A COPZ1 HEATR1 DDX49 RPS27A ALG1 ATP6V1B2
HAUS1 HAUS4 RTF2 RPL13A EIF5A EIF3I EFL1 WDHD1 CTDP1 EIF3B GPN1 UTP15 NAPA KPNB1 RPS23 RPS4X CINP RANGAP1 PRELID1 NOP56 ALG11 PFDN6 CARS1 TICRR XRCC6
POLR2C TRNT1 SLU7 DDX39B INTS4 RPL36 FBXO5 GTF2B ANAPC10 RPAP1 MED14 ALG1L1P DTYMK CENPM MCM6 STAG1 RBBP4 H2BC9 ATP6V1A VPS28 CENPW NSL1 SNRPD2 POLR2E NOP16
POLR2F ATP6V1E1 ACTR10 PPP4C RAE1 NVL H3C13 RBX1 RBMX PRPF8 INTS11 SEC61G NIP7 ACTR2 EFTUD2 DDB1 RUVBL2 LTO1 DDX54 TSLIG1 KIF23 PMF1 RPL38 SPC25 LSM7
DUT CHAF1A HAUS3 RPL17 UBIAD1 RABGGTB PSMD6 SUPT6H SRSF1 SRCAP WDR18 RRM2 RPL14 SNU13 UBE2M MED20 TBL3 CENPA PCBP2 EIF2B5 BRF2 GPX4 RPL10 CENPN MCM5
ARMC7 ORC6 SKA1 ACTL6A SNAPC3 CDT1 SUPV3L1 TONSL LUC7L3 CHEK1 SLC35B1 MED30 SSU72 WDR82 URI1 RPL7A SUPT5H RPLP2 CKAP5 SMC5 LSM4 SAP30BP SSRP1 UTP4 EXOSC6
PCYT1A PPIL2 RMP64 HNRNPK YJU2 SART3 SMC6 TSR2 ECD TANGO6 ANAPC4 SNRNP25 EIF1 RFC5 PSMB7 CDC45 PES1 TTC1 PSMC3 SEM1 DSN1 CDK6 PRPF38B NAA38 TXN
MTREX MCM3AP COPA WDR55 POLR2I ARL2 MED28 POLR2H KARS1 RRP15 URB2 COPS2 DYNLRB1 RIOK1 NMD3 ABCB7 DDX56 SNAPC2 RBBP5 RPLP1 PPP1CB TXNL4A RPL18 OGT CIAO2B
TEX10 RPP14 LAS1L SRP68 PSMA4 CHAF1B METTL16 LCE1A TUBGCP4 PPA1 PSMD11 SDE2 WDR75 BTAF1 CTNNBL1 THOC1 POLR1C RUVBL1 INTS2 CDC5L EIF2B4 TIMM9 PSMC6 CSNK1A1 NRF1
PSMB5 BRF1 RGPD2 SF3B4 POLR2D CWC22 YARS1 NUBP2 PRPF4 DONSON LCE1E WARS1 SPDL1 SNRNP200 GEMIN5 UBA2 MTBP SEC13 PSMD14 TOP1 CRKL CDC123 TOMM22 UXT NDC80
SKP1 RPL36A HINFP FARSA EIF3F RPL27 RSL1D1 TRAPPC8 PSMB4 GRPEL1 RPS5 CLNS1A RPS24 PAM16 NUP85 RPS9 FIP1L1 SF3B2 LYRM4 MET AAMP SMC1A PFDN2 NSA2 FSAF1
SF3A2 MED17 WDR70 MED29 CCDC59 LARS1 TAF1A DYNC1I2 RBM17 UBA1 RPP30 TTC27 DHX15 EIF2S1 ZWINT NOPCHAP1 CTCF BRIX1 CDS2 WDR1 TTK WDR3 DNAJA3 NOP10 POLR1B
DYNC1H1 WDR43 ZNHIT2 XRCC5 ATR GRB2 NPLOC4 SNW1 SNF8 POLR2K XRN2 MFAP1 PSMD12 NAA15 RPLP0 EIF2B3 TUBA1B RPL22 RPA2 POLD3 LAMTOR3 AQR DDX21 NEDD1 TBC1D3F
NHLRC2 ARF4 DDX10 RPS2 NELFCD TIMM10 RHEB SKIC8 RARS1 IGBP1 POLR3K HAUS5 SGO1 SAE1 729574 ATP6V0D1 EIF5 SRSF7 ERCC2 RPF2 HTATSF1 SNAPC4 POLR2L ZBTB35 PSMB2
MAT2A BNIP1 TAF1C HCFC1 ALYREF CRCP MYH9 UBE2D3 RACK1 NUP160 NOL12 H2BC4 ATP6V1D POLR3F KRTAP5-10 EXOSC4 ARFRP1 TARDBP FBXW11 SCFD1 SNRNP27 RPL35 GTF3A GPN3 FCF1
PTPN11 TBCA RNGTT CPSF1 POLE2 SNAPC1 H3-4 PHAX CIAO1 ILF2 RPS13 TPT1 ANAPC2 PSMA5 PPP2R1A EIF3CL RPL7L1 TIMM23 TFIP11 DDX20 METAP1 PWP1 ZPR1 EIF3D EXOSC2
ISG15 TOP3A BUD31 SNRNP70 H3C15 SAP18 POP5 HJURP POMP EIF1AD LSG1 ELL GRWD1 ATP6V1C1 NUP43 SPRTN HNRNPH1 KIN TARS1 SPCS2 UFD1 THG1L KCMF1 SF3A1 PSMB6
ELOC RRP1 ATP5MJ COPE ABCF1 MVK SPCS3 SMC4 VIRMA ELOB CDC20 BOP1 TSG101 MED10 STRAP RPS6 YBX1 MED21 PDRG1 WDR77 SRP9 YKT6 CHMP6 POP1 POLD2
H2AC16 THOC7 GPN2 DDOST RPP38 GTF2H2C CFAP298 TRAPPC11 CSNK2B AFG2A RRP12 IK CCNA2 KANSL2 AURKA EXOSC3 PSMD13 PRC1 SMG1 DDX52 RPP25L LAMTOR2 UTP25 NUP155 CSTF3
NRDE2 ACTR6 GARS1 HSCB U2AF2 NUCLEOLIN GTF2F2 COPS6 U2SURP RBBP8 CCNH PGGT1B EXOSC7 DAP3 SEH1L BCAS2 BCCIP SRPRB KANSL3 CCT7 NUP93 SYS1 NOL9 TAF10 RAMAC
CENPE CDC37 SYMPK PPP2R2A ANKLE2 CNOT1 TRIM37 PREB CSTF1 H2AC14 LCE2A GTF2H2 UFC1 ARGLU1 TBCD LSM6 TRMT5 GTF3C5 PMF1-BGLAP YAE1 ATP5F1A ISY1 GUK1 GTF3C1 RFC4
GTF3C2 PDPK1 ELAC2 SRSF10 TUBA1C PSMG3 FDX2 RRP9 NSMCE3 SAMM50 CMC1 DNAAF10 RNPS1 NOC3L SLC7A6OS GNL3L RCL1 ZNF486 HMGCR TMED10 PWP2 COX19 MIS18BP1 TRIAP1 TCOF1
CDC26 RAD17 ICE2 EXOSC9 MED27 UPF1 NOL10 DDX18 ATP5PD MED7 CCT2 EIF3C TAF6 GTF2H4 NUS1 MED9 ILF3 NSMCE2 ZNG1C RPL4 SNRPB PTPN23 DHX16 PNO1 PSG2
CHCHD4 MRPL11 BNIP3 ARCN1 TAF1B PDCD7 HAUS6 DHX37 SRBD1 FAM50A BMS1 PPIL4 HAUS7 FZR1 SMC2 PPP1R7 CCNB1 RNF103-CHMP3 CACTIN TOMM40 TOMM20 LCE2B TUBGCP3 PELP1 RPTOR
HIKESHI PSMB1 TIMELESS NHP2 NFS1 TXNL4B UTP14A MCM10 VTI1B MCM3 EIF2B2 CDC6 PSMD7 NCAPG ATP6V1G1 TRAPPC1 MRPL45 WDR46 NLE1 ANAPC5 POLA1 H2AC15 FAR2 RBM22 NUP98
NKAP ALG13 POP7 TUBB PPP3CB MASTL PGAM4 RBM25 CDCA8 TINF2 THOC5 DHX36 PNN RPAP2 DCTN5 RPP40 INTS8 FKBP1A CCT5 RINT1 RFC3 MYC DNMT1 FCGR1BP NOL6
ZNFX1 POP4 MPHOSPH10 TERF1 EIF6 RUMY4 SMC3 TAF12 DUXA IQCB1 DCTN6 ELP4 SKA2 H2BC11 NOL7 RACGAP1 POLR1A COX7B NOC2L H2AC19 TPR PRPF40A DPM1 INTS7 PSMD1
MAP2K4 RFC2 TUBGCP2 WDR36 RPAP3 CCT4 NDUFB3 MTOR HAUS2 WDR5 RRS1 ISG20L2 POLA2 RPSA NOC4L INTS5 ZCCHC9 TCP1 WDR12 FMC1-LUC7L2 RNF4 MRPS14 UBB PSMC1 GEMIN4
NUP50 EEF1B2 NPM1 AFG3L2 SP110 STX18 TRAPPC2 KRTAP5-11 SFPQ POTEG SLC9B1 PRMT5 RABGGTA GOLT1B INCENP COPS4 AK6 EIF3G RAD51 LTV1 ORC4 PISD GPHRA PNPT1 SETD1A
IMMT COXFA4 TMA16 PTGES3 MLST8 IARS2 GEMIN7 KRR1 MEPCE POLE NCAPH NDOR1 GOSR2 RRP7A USPL1 EXOSC8 AHCTF1 EMC7 POTEI CFLAR AASDHPPT CENPI PPP1R11 H4C11 UBE2L3
LCE1F EIF3J CHERP KRTAP5-6 ZNG1A SKAP2 PYROXD1 ITGAV C12orf75 ZBTB41 RNF113A MRPL58 ARHGAP11A CDC73 CHMP3 PDCD11 TUBGCP5 GTF2F1 NXF2 BYSL RBMX2 BARD1 OSGEP SLBP MCPH1
SRF PSMD3 SSX2 MAP1LC3B LAGE3 PSMD2 DHX8 DCTN2 NELFE RPP21 MAD2L2 OIP5 SENP6 SNX6 ARPC3 SF3B1 MRPL32 NOP53 TUBG2 NUP62 UTP6 PIK3R4 RIOK2 MRPL34 BANP
RNMT LCE2C UTP11 ELP3 MAX PMPCA TACC3 HSPE1 GTF2H1 MCM4 TAF8 BET1 PAF1 GGTLC2 PRKRA ELP6 RBBP6 NDUFB10 MMS19 KRTAP9-4 KPNA4 ZC3H8 HAUS8 ATXN10 TRAPPC5
GPKOW RFT1 LETM1 CRNKL1 RPF1 LIN52 DENND1C CD48 MRPS10 CFAP47 UBE2H SSB RRP36 NELFA THOC3 EAF1 DDX51 NOL8 LSM11 NCAPG2 PTEN NOP14 CEBPZ DNAJC17 NGDN
TTF1 TP53RK RANBP1 GEMIN6 DCTN4 PPP1R12A SMARCA5 TLK2 FDXR EIF3E WDR24 ERVV-2 DNM2 PRPF18 AP3S1 PHF5A CD9 GPS1 MAD2L1BP FNTA EXOSC1 DDX27 SUPT4H1 DDX24 SFSWAP
H2BC26 GMPPB RRAGC SRPRA POLR3C RSL24D1 DEFB4A TNPO3 SIN3A EIF2S2 FAM32A CENPH AATF NUP54 RAD1 CUL3 GTF3C3 XPO5 GTF2H3 TBCB TRAPPC13 ZNF207 UVRAG GNL2 ELP2
TGS1 ARPC4 C6orf89 DHX9 PA2G4 MRPL36 CMTR1 NDUFA5 SPANXA2 OLA1 RPL29 POLR1E ATP5MF DHX38 EXOSC5 EIF5AL1 GLOD4 GOLGA6A FRG2C LCE2D DDX11 MZT1 H2AC6 VCL MRPL10
DBF4 AGR3 ORC5 MMS22L PTTG1 NOLC1 MATR3 INTS15 RNF20 CIAPIN1 ORC1 SRRT EIF4E2 KDM8 ZNF143 HDAC3 H2AC17 VPS50 NASP ALG5 UBE2D2 ATRIP FBL AKIRIN2 GPHRB
USP10 TUBGCP6 TAF1 VPS16 ATP6V1F COPG1 MED18 FAM133B PTMA TMEM184C SHQ1 H2BC13 UBE2V1 USP5 PRAMEF10 GABPA SMNDC1 CDK11A OTOP1 WDR25 WNK1 LLPH NOTCH2NLA DEFB129 PNMA6A
GINS3 TTI1 NPAT CAB39 PRKRIP1 MRPS18C TADA2B SMS ZBTB17 RPS25 RAD51C H2AC12 SMARCB1 DCPH1 NUP35 EWSR1 LYRM7 PCMTD1 SARS2 ZNF431 GLMN SLTM BRD4 ZRANB2 PRAMEF6
RPL28 PABPN1 POLR1D PCDHA8 GBF1 ATP6V1H NUP205 NFYC ACTR1A DNAJC8 YWHAZ ATP5F1C ZNF559 DNAJB6 MRPL30 MCMDC2 CHMP4B HSPA5 RMP24 USP7 MRPL37 DIAPH3 PELO NDUFS5 POLR3E
PCF11 LSM10 RUNX2 AP1G1 NUP214 H2BC6 UGT1A8 ZMAT2 ZBED11 YWHAE KLF16 ASCC1 DDX50 KNL1 FAAP20 FCER1A ESS2 BECN1 SON GMNN KRTAP5-8 NUCKS1 ARPP19 NOM1 PKM
VARS2 DDX41 NUP153 ZNF407 BUB1 NSMCE4A NDUFAF1 MRPS18A CENPT ATP5MG TAF1D FAM133A H2AC11 CTR9 ESF1 MED26 PRDM10 NDUFS2 DDX5 TRIM49D1 TIMM29 IMP4 HMGCLL1 MED12 UBA5
DDX46 NCAPH2 SAT2 FAM86C1P PPP1R10 CSNK2A1 RFC1 GFM2 TFAM UBE2C ANAPC11 NAPB METTL14 SKP2 ZNF689 NELFB ZBTB11 ELP1 RALGAPA2 PPP2R3C LRRC28 RAP1GDS1 ALG14 VHL MRPS11
MPHOSPH6 VPS41 ETF1 WARS2 LUC7L2 PAXBP1 GGTLC1 SLC25A40 COX7C IFNA5 RCOR1 BMP3 KRTAP5-3 GFER ING3 LAMTOR4 ISY1-RAB43 UBAP1 HSPA8 RAB3C ANKRA2 NMT1 PDCL2 TAF2 TRMT10C
TELO2 KRTAP5-1 CENPC TRA2A TAF4 MED8 MRPL19 PARP11 SEC62 MIS18A UQCRFS1 UGT1A5 ATP6AP2 CDCA5 CRCT1 INTS1 ORC3 MIA2 IL36R MSANTD4 PPRC1 CKS2 VPS18 ASH2L CCDC86
UFM1 CRLS1 UBC ZNF212 CBX3 KIF3A ARL14EPL MIS12 SNX1 PERP LIMS3 TPX2 MARK2 ZNF335 ECT2 C3orf38 SLC39A7 TRRAP RTF1 CNOT7 RANBP2 DNLZ SLC30A9 ASCC3 EIF4A1
TGFBR1 SGF29 RSPH9 SUCLA2 UBE2NL KRTAP4-11 ZNF492 ANKMY2 LIN9 SEC22C CCDC148 CYFIP1 COX6C C3orf62 MRPL3 CCDC82 LARP1B RB1CC1 ARHGAP35 POC1B-GALNT4 OSTC SRSF11 INTS3 COPS8 RPL37
GLRX5 NCKAP1 GYPB SYF2 CNTNAP3B GATAD1 BLOC1S6 INTS12 ZNF721 TBC1D10C XRN1 ADGRE1 FAM91A1 SETDB2 BRD8 ABHD13 RPS19BP1 MS4A7 LCMT1 NARS2 NAE1 CIMIP1 ZNF570 PTPA MRPL17
RAD52 SPEF2 TAF5L DYNLL1 FOLH1 CNOT9 RGS13 HMGB1 JTB GNB1 NAIP MRPL23 RPS6KB1 CCDC174 AGBL3 BTBD7 DMAP1 INO80 DPH3 TCEAL9 H2AJ H3C2 SUGP1 ZNF830 TIMM44
RPE NUP58 NUP107 EP300 PRKAR1A PSMC4 GTSE1 C2orf15 ARL6IP1 KRTAP21-1 RPRD1B ZMAT5 YTHDF2 ACLY PNPLA8 NUP88 MRPS25 ATP5F1B USP37 CTAGE9 CARM1 PMPCB GTF3C4 SMIM3 BACC1
ZNF98 ZC3H13 SNRNP35 SMIM20 ZNF69 BUB1B PTK2 ZNF181 ZNF730 SCAF1 ACSL3 IL18 TIMM13 PRPF39 ZNF780A MRPS21 MRPS33 RAB18 NCAPD3 NUFIP1 TM2D2 MROH9 KRTAP20-3 WTAP NDC1
MPPE1 OPA1 ARHGEF12 MMGT1 NSMCE1 PTMS REV3L ASNS MRPL39 KANSL1 ZNHIT6 GET1 ECM2 C1S ZNF320 ERCC6L POTEM UBP1 EHMT2 ALG10B WDR74 NFYB CCDC121 HNRNPH3 SCG5
CMIP CT83 SPEM2 MRPS5 UQCRQ USP17L5 PRAMEF11 KRTAP5-7 DSCR4 FXN COQ7 BCORL1 CD244 BPTF CFAP221 NT5DC3 ADAM23 ATF2 CACNG6 CLSPN SGCD PLRG1 H3C1 PHGR1 ZNF630
PPP2CB SBNO1 GSK3B DNAJC19 RNF24 THAP12 CENPO TMEM183A NDUFB6 RAB1A DEFB128 IPO13 DAZL CYP3A43 WBP11 PAPPA SCD HMGN1 RWDD2B C2orf76 DTWD1 TADA2A TTI2 ST3GAL6 NRBF2
LACC1 FLVCR2 SNTA1 ATP5MGL TXNDC12 RAB6A AKTIP MTNAP1 NUP42 LMAN2L RCN2 A1CF

Cells: MOG-G-UVW (Astrocytoma Cell Line)
Setup: Timecourse, 14 Days
Phenotype: cell proliferation
